Gene set: DICER1 Hippocampus Knockout GSE60261
Species: Mus musculus
Database: Enrichr library RNA-Seq Disease Gene and Drug Signatures from GEO
Study: GSE60261
Set type: genes differentially expressed between conditions of a GEO RNA-seq study
Resource: http://www.ncbi.nlm.nih.gov/geo/

Up-regulated or higher (498):
Atp11b, Plch2, Tmem178b, Son, Ntrk2, Megf8, Slc36a1, Kif5a, Pde4a, Nf2, Srgap3, Dock3, Kcnq3, B4galnt1, Psd3, Taok2, Tead1, Rapgef1, Aak1, Dmxl2, Slc6a6, Gnaq, Dlg2, Ttc3, AC149090,
Sort1, Dnaaf9, Pacsin1, Slc6a7, Lsm11, H3f3b, Ankrd17, Htt, Ttyh1, Ccni, Ube3a, Gigyf1, Nova1, Adarb1, Dop1b, Purb, Glg1, Trip12, Wnk1, Abcc5, Flnb, Abca3, Bsn, Atp2b1, Thra,
Pcsk2, Dst, Mpped1, Sipa1l1, Cadm2, Fry, Chd9, Shank3, Coro6, Kif5b, AC152063, Dgkg, Setd7, Rbfox2, Tmem151a, Elfn2, Nrep, Slc12a6, Zeb2, Ncor2, Mapt, Luzp1, Map2k4, Slc6a1, Nsd1,
Jade2, Arhgap32, Kat6b, Mef2d, Socs7, Peg3, Tnk2, Kdm5c, Dzank1, Kcnq2, Lzts3, Myo18a, Madd, Tln2, Ralgds, Eif4g3, Zbtb18, Cpe, Slc4a7, Iqsec3, Plekha6, Tenm3, Nrxn3, Zfp91, Gabra1,
Agpat3, Eif4g1, Tnrc6b, Syn2, Arhgap39, mt-Nd4, Satb1, Unc80, Add2, Kit, Klf9, Sptbn2, Srrm2, Kif1a, Syt11, Ckb, Lmtk3, Nol4l, Snhg11, Sorl1, L1cam, GM42742, Chp1, Plec, Nr3c2,
Prpf8, Rims3, Pnisr, Celf1, Prrc2a, Plppr4, Sesn3, Traf3, Syt7, Ncoa6, Atp1b1, Cnot1, Cds2, Gbf1, Rpl30-ps10, Ank2, Kalrn, Dkk3, Celf3, Sdc3, Atn1, Mycbp2, Cacnb4, Usf3, Islr2,
Eif4g2, Tcf4, Apba2, Hcn2, Arhgap35, Hectd4, Kmt2a, Cacna1g, Epha4, Pxdn, Adgrl2, Ubc, Tef, Huwe1, Usp32, Nr2c2, Ppp1r13b, Arhgef7, Prkaa2, Akap11, Sbk1, Wdfy3, Synj1, Plekhg5, Tanc2,
Slc12a5, Dab2ip, Nap1l5, Cbx6, Spock2, Rims1, Herc2, Otud4, Dlgap1, Tiam1, Rab15, Atp2b2, Adcy9, Mdga1, Asap1, Itpr1, Cpeb2, Trrap, Srcin1, Dock4, Csmd1, Neto1, Smarca4, Ark2c, Ubb-ps,
Trp53inp2, Shank1, Mrtfb, Mical2, Kcnc2, Gria2, Tex2, Sez6, Rapgefl1, Atp1a1, Unc5a, Necab1, Srpra, Atrn, Panx2, Mxd4, Lsamp, Ermp1, Herc1, Mapk8ip1, Raver2, Rbm33, Baz2a, Kif1b, Arhgef17,
Tro, Ptprj, Neo1, Lmtk2, Scn8a, Rapgef4, Dctn1, Ctdsp2, Rpl23a, Efr3b, Diras2, Syngap1, Bcan, Hcfc1, Clasp2, Gm17131, Hipk3, Cyfip2, Iqsec1, Nfic, Slit1, Grk3, Ttbk1, Ptprs, Sptan1,
Xylt1, Arhgap5, Adcyap1r1, Disp2, Dnajc27, Rap1gap2, Plxna1, Stxbp1, mt-Nd3, Qki, Mtmr4, Pcnx1, Map3k10, Itsn1, Ssx2ip, Iqsec2, Kndc1, Atp6v1a, Syt1, Macf1, Tnrc6c, Nfasc, Trak1, Adam11, Hivep2,
Shank2, Kcnc3, Celf5, Gm42927, Tcf20, Scn2a, Dnajc6, Epb41l1, Adgrb2, Ankrd11, Sptbn1, Ncoa1, Gabbr2, Adgrb1, Dclk1, Tspoap1, Mast3, Clmn, Shisa6, Atp1b2, Pitpnm3, Arpp21, Ankrd52, mt-Nd6, Esr1,
Klhdc10, Arfgef2, 5031439G07Rik, Plppr2, Agrn, Emc10, Ptprn2, Zbtb20, Myo5a, Sbf1, Srcap, Ccny, Stac2, Ago1, Kcnb1, Tmod2, Setbp1, Zfp532, Fam168a, Ago2, mt-Nd5, Slc8a2, Unc13a, Ubr5, Igfbp5,
Caskin1, Gramd1b, Pcdh1, Ppp1r12b, Slc6a8, Sv2a, Astn1, Ubr4, D430041D05Rik, Nptx1, Clip1, Uhmk1, Celsr2, Kcnc1, Gcn1, R3hdm1, Chd5, Trank1, Cdk16, Rai1, R3hdm2, Sptbn4, Mib1, Rbm5, Tshz2,
Sncb, Celsr3, Kmt2d, Adcy1, Camk4, Oxct1, Cacna2d1, Arpp19, Tbc1d9b, Ppip5k1, Cacna1a, Nisch, Ank1, mt-Nd4l, Dcaf7, Dagla, Plxna2, Dync1h1, Ppp2r2c, Pi4ka, Phf24, Rasgrp1, Sgcb, Zmiz1, Scn3b,
Kif21b, Tab2, Castor2, Aatk, Cacna1e, Trak2, Pkd1, Nrp2, Tacc1, Plpp3, Gad1, Abca2, Gsk3b, Kmt2e, Celf2, Pabpc1, Tub, Clstn1, Ank3, Ddx17, Slc7a14, Slc6a17, Fam163b, Ptprd, Ndst1,
Wdfy1, Susd4, Med13l, Ski, Gse1, Srgap2, Mllt6, Snrnp70, Map1b, Tmem151b, Prr14l, Rab6b, Gpr26, Nhsl2, Arhgap21, Cpeb3, Camk2a, Sipa1l3, Nav1, Rimbp2, Leng8, Atp2b3, Ptprt, Wnk2, Scamp5,
Syngr1, Nrxn2, Pclo, Gpatch8, Clcn3, Pld3, Cic, Mlec, Arrb1, Sparcl1, mt-Co1, Prrc2c, Elavl3, Arhgef12, Stox2, Ndrg4, Kcnt1, mt-Co2, Pygb, Chd3, Akt3, Mapk8ip3, Nopchap1, Gm21092, Atp1a3,
Gnal, Prkacb, mt-Atp6, Nfix, Rere, Slc1a2, Lrp1, Pitpnm2, Atp2a2, Prrc2b, Nat8l, Nnat, Entpd6, Ccnd2, Ctnnd2, Ncam1, Slc24a2, Ttyh3, Sash1, Syne1, Maz, Bag6, Lingo1, Nav2, Pabpn1,
Tnrc18, Nav3, Zer1, Adgrl1, Pdxk, Cntnap1, Apba1, Grm5, Bcl11a, Tenm2, Slc4a8, Sptb, Map1a, Ntrk3, Abr, Ahcyl2, Utrn, Nktr, Dock9, Pcnx2, Kcna2, Cacnb1, Ncoa2

Down-regulated or lower (497):
Adora1, Ccn3, Ppp1r9a, Sh3bp1, Rpl35rt, Chn1, Hsp90aa1, Gdi1, Dbi, Zmat2, Tnks2, Pkia, Tardbp, Calm2, Scg2, Tcf25, Rnf187, Hsph1, Alcam, Tm9sf2, Fam171b, Chchd2, Gpm6b, Amd1, Basp1,
Tspan3, Pfkl, Trim2, Akap8, Scn1b, Cbx3, Armcx3, Ptgds, Bex2, Nt5dc3, Rps7-ps3, Eid1, Ywhag, Cltc, Gja1, Nbl1, Atp6v0a1, Kctd12, Dlg4, Ncald, Rasgrf1, Eno1, Hprt1, Fth1, Pdia3,
Pgam1, Tmsb4x, Pfn2, Arf1, Tprg1l, Hspd1, Ywhab, Pja2, Prdx1, Mllt11, Arl15, Aqp4, Ptpra, Atp5mg, Pde1a, Ube2d2a, Morf4l2, Eif5, Kifap3, Nckap1, Gfap, Nedd4, Tcp1, Stmn2, Sult4a1,
Calm1, Psmc3, Sh3gl2, Gm8355, Atp6v1c1, Ppm1e, Hnrnpa3, Reep5, Camkk1, Kif3a, Hsp90ab1, Rnf157, Ola1, Ociad1, Trf, Selenow, Cplx2, Vapa, Prkar1a, Capzb, Gabra5, Cct8, Stxbp6, Tspan13, Matr3,
Cfl1, Rpsa, Pcdh20, Myl6, Actr3, Camkv, Skp1, Dnm1l, Ywhae, Hdac2, Scoc, Vstm2a, Nptn, Ptn, Atp6ap1, Ube2n, Ids, Sucla2, Wdr1, Nono, Nrip3, Zfr, Klc1, Rab14, Ppp2r5b,
Rundc3a, Lztr1, Nme1, Ctsb, Ddn, Atp6v1b2, Rgs4, Gaa, Abi1, Napg, Ppp3cb, Pls3, Rbm39, Gpx4, Lonrf2, Fbxo11, Nefl, Ctnnb1, Mlf2, Uchl1, Cacybp, Arf3, Atp6v0b, Arhgef4, Faim2,
Ptbp2, Gng2, Nars1, Hmgn3, Ptk2b, Rab3a, Hk1, Prdx2, Gnl3l, Ywhaz, Tspan7, Atp6v1e1, Mobp, Bmpr2, Prdx5, Sprn, Dynll2, Acsl6, Sphkap, Fez1, Rad23b, Phyhip, Prkce, Rab6a, Usp22,
Olfm1, Dnajb6, Sowaha, Ubb, Ogfrl1, Abhd12, Cpt1c, Ctsd, Serbp1, Mef2a, Ldha, Atp5f1b, Ypel5, Mapk1, Atp8a1, Rrp1, Arl8b, Ppp1r2, Fus, Gucy1b1, Aldh7a1, Qdpr, Prrt1, Cox6c, Gm10123,
Rtl8a, Jak1, Chmp4b, Cab39, Gm29216, Mtch1, Lmo4, Eif5a, Sh3bgrl, Arhgef25, Tubb4a, mt-Nd2, Tppp, Wbp2, Enpp2, Selenot, Ppp1r9b, Gstm1, Mdh1, H3f3a, Chtop, Lrrn1, Rpl17-ps9, Sdcbp, Tuba4a,
Caly, Dhx33, Agtpbp1, Arl1, Acly, Fkbp8, Mmp17, Napb, Sumo2, Rap1gds1, Rps24, Csde1, Atp6v0c, Ywhaq, Ppp3ca, Slc24a3, Psd, G3bp2, Stmn4, Vdac1, Hapln4, Gmfb, Syp, Rtn3, Gabarapl2,
Ywhah, mt-Co3, Ndrg3, Atp6v0e2, Tceal3, Dnaja1, Sin3b, Hnrnpa1, Cst3, Lynx1, Ppp2ca, Eif4a1, Rps3, Hnrnpab, Eef1a1, Elmod1, Ano3, Lgi1, Pnma8a, Cap1, Map2k1, Capza2, Agap3, Rpl23a-ps3, Prdx6,
GM20721, Man1a, Cyb5b, Rps12, Arl6ip1, Aldoa, Gpm6a, Ddx5, Wasl, Ncdn, Amph, Cdc50a, Rplp1, Hnrnpdl, Ak5, Maged1, Pkm, Cct5, Gnb1, Lratd1, Tagln3, Hpca, Slc25a4, Prkcg, Rnf14,
Sqstm1, Add1, Glud1, Ddx1, Gm28438, Tubb4b, Rtn1, Rpl13a, Clta, Vamp1, Psmd7, Kctd13, Mturn, Tuba1b, Atp5pb, Synpr, Tle5, Efr3a, Canx, Rpl21, Eif4a-ps4, Fam131a, Smim13, Nrgn, Sub1,
Pnck, Ppia, Mal2, Aplp1, Ankrd46, Rgs14, Slc25a22, Rpl26, Tpi1, Snrpn, Arhgef9, Npm1, Eps15, Camk2b, Lin7c, Rreb1, Cx3cl1, Hspa9, Dlg3, Acot7, Ptges3, Pcmtd1, Rps2-ps13, Msmo1, Rps3a1,
Rnf11, Hpcal4, Cdk5, Serpina3n, Eno2, Copa, Rpl23, Mrfap1, Atp6v1g2, Morf4l1, Pgk1, Tubb3, Pdha1, Enc1, Atp6v1h, Ube2d3, Pebp1, Gnai1, Plekhb1, Camta2, Tubb2a, Serinc1, Cnbp, Ptms, Ensa,
Ppp2r1a, Vps29, Itpka, Arpc2, Snca, Hnrnpul2, Hspa4, Vdac3, Fbxl16, Ghitm, Gria1, Gstm5, Eif1, Snap47, Tspyl1, Dynll1, BC005537, Epn1, Map4, Eif1ax, Cycs, Srsf6, Tpt1, Nop56, Fkbp1a,
Pak1, Pgbd5, Arf4, Cntn1, Hnrnpc, Ipo5, Ube2q1, Cdc42, Actr2, Ran, Psmb1, Rplp0, Nrxn1, Scamp1, Gm28661, Ap1s1, Ap3m2, Hexb, Wipf3, Hmgcs1, Itm2b, Rap1gap, Eif4a2, Nsf, Mal,
Ctxn1, mt-Nd1, Gapdh, Eno1b, Syn1, Atp6ap2, Gabbr1, mt-Cytb, Eef1b2, Hspa8, Rhob, Epha7, Dynlt3, Stmn3, Mat2a, Calm3, Vps41, Gm13394, Vamp2, Nsg2, Snap25, Sms, Stum, Rpl19, Eif3a,
Celf4, Cd81, Ap2m1, Prkar1b, Actg1, Dstn, Pgrmc1, Ppp3r1, Arl6ip5, Khdrbs3, Calb1, Ppp1cb, Rab2a, Thy1, Actb, Bmerb1, Rab5a, Rprd1a, Rpl27a, Slc38a6, Anxa6, Hnrnph1, Cdk17, Ptma, Idh3a,
Gm10053, Gabarapl1, Gde1, Nudt3, Smim10l1, Rapgef5, Rac1, Hdgf, Gnas, Hnrnpa2b1, Vcp, Tuba1a, Akr1a1, Pafah1b1, Tubb5, Napa, Ipo7, Mtpn, Atp6v1d, Sv2b, Scd2, Dnaja2
